# RNF25

Organism: Homo sapiens
Source: CM4AI KOLF21J CRISPRi Gene Perturbation Atlas, Harmonizome

Up-regulated genes (463):
AASDH, ABCB11, ABHD2, ABLIM1, ABLIM3, ACAP3, ACBD7, ACER1, ACRV1, ACSBG2, ADAM12, ADAMTSL3, ADCK2, AKAP5, ALKAL1, ALX4, AMOT, ANO10, ANO2, AOC3, AP4B1, APBA1, APC2, APCDD1, APOB,
ARAP2, ARC, ARHGAP9, ARHGEF33, ARMC3, ARMCX6, ARMH1, ARVCF, ASF1A, ATOSA, AZU1, BAALC, BAG3, BCL11B, BCL6B, BCL9, BCORL1, BCS1L, BEST1, BHLHE41, BMF, BMP2, BPTF, BRIX1, BUB1,
C11orf71, C15orf62, C16orf95, C17orf100, C1orf115, C1orf202, C1orf74, C22orf15, C2orf15, C6orf47, C7orf78, CACFD1, CACNB3, CAMSAP3, CAPN11, CAPN6, CASP10, CBLIF, CBR3, CCDC60, CCDC68, CCDC74A, CCNP, CD274, CD53,
CDH18, CECR2, CEL, CEND1, CEP126, CFAP58, CFTR, CGREF1, CHST1, CIMIP2A, CITED1, CLC, CLDN5, CLRN2, CNTRL, COG1, COL13A1, COL17A1, COLQ, COQ7, CPVL, CSF1, CSNK2A3, CYP27B1, D2HGDH,
DCAF4L1, DCLRE1B, DDIT4L, DEF6, DENND2C, DEPP1, DGKA, DHDH, DHX58, DLC1, DNAL4, DOP1A, DPP7, DUOX1, EBF3, EFCAB10, EHBP1L1, EIF4E1B, EIF5B, ELMOD1, ELN, ELP3, EP400, EPCAM, ERBIN,
ERFL, ERICH6, ERN2, ERVH48-1, EVI5L, F8, FA2H, FABP6, FAM114A2, FAM133A, FANCD2OS, FBXL3, FCRL5, FES, FGF6, FGF7, FHAD1, FHIP2B, FKBPL, FLCN, FLNC, FLRT1, FNDC1, FXYD3, GABRR3,
GALNTL6, GAS1, GCNT7, GEMIN4, GIPR, GJA4, GLB1L, GLI4, GLRX, GLYCTK, GNAI1, GNB3, GOLGA8H, GOLPH3, GPR155, GPR162, GPR183, GPR3, GPR75, GPR87, GREM2, GSTM3, H1-1, H2BC6, HBQ1,
HCFC2, HCN3, HDIP1, HEG1, HGF, HGSNAT, HHIP, HHIPL1, HK2, HLA-DRA, HMGB2, HPGD, HPX, HRH4, HRK, HSD17B3, HSP90AA1, IDO2, IFFO2, IFRD1, IGF1, IGFBP3, IGSF23, IGSF6, IL20RA,
IL2RB, ILF3, INHBC, INSM1, IQCN, IRF4, ITLN2, ITPKB, JAKMIP1, JUNB, KBTBD11, KCNJ11, KCTD11, KDM6B, KEL, KHNYN, KIAA2012, KIF20B, KIF26A, KITLG, KLB, KLHL4, KLHL6, KLK6, KREMEN1,
L3HYPDH, LAMB1, LCMT2, LECT2, LGALS3, LHX1, LHX4, LINGO3, LMNTD2, LOC102723564, LONP2, LPAR6, LPIN3, LRIG3, LRP10, LRRC32, LRRC39, LRRC9, LRRTM2, LTB4R, LZTR1, MAFA, MAGEB17, MAGEE1, MAMLD1,
MAMSTR, MAOB, MAP1LC3B2, MAP3K19, MAPK8IP2, MARCHF11, MFAP4, MISFA, MMAA, MMP20, MNS1, MTIF2, MTUS2, MUC12, MUC4, MYO16, MYORG, MYT1, NAIF1, NCR1, NES, NKAIN4, NMI, NOTCH4, NPDC1,
NPIPA7, NTRK3, NUDT18, NUMB, NXPE2, NXPH4, OGA, OPTC, OR2A14, OR2A42, OR2H2, OR52E4, OTUB2, P4HTM, PCDHB16, PCDHGA10, PCP2, PDE2A, PDE6B, PDGFD, PDGFRA, PDZD7, PEX14, PFN2, PHOX2A,
PISD, PIWIL2, PKHD1L1, PLEKHH3, POMGNT2, POPDC2, PORCN, POU6F1, PP2D1, PPP1R3D, PPP2R5B, PPP3CA, PRKAA2, PROC, PRPF31, PSMD1, PSTPIP1, PVRIG, RAB27B, RAB3IL1, RAMACL, RAPGEF5, RAPSN, RASSF9, RFESD,
RFX5, RFX6, RGL4, RGN, RGPD1, RGPD5, RHOH, RNASET2, RNF144B, RNF8, RSPH10B, RUNDC3B, RUNX2, RYR3, S100A1, S100A14, SATL1, SAXO6, SCRT2, SDE2, SEC16A, SEMA3C, SEMA4B, SEPTIN5, SERPIND1,
SFRP5, SFTPD, SGSH, SH2D3C, SHISAL2B, SHOC2, SHOX2, SIPA1L2, SLC13A5, SLC16A7, SLC16A8, SLC26A7, SLC34A2, SLC35G6, SLC43A2, SLC45A1, SLC4A10, SLC5A8, SLC66A1, SMIM10L2A, SMIM24, SMYD2, SNPH, SNX3, SOCS3,
SP3, SPAG1, SPATA12, SPATA17, SPRYD3, SPSB2, SRL, SRP19, ST6GALNAC4, STARD5, STAT5A, STEAP1, STK32A, STPG4, SUSD5, SYNPO, SYT15B, SYT7, SYTL3, TAC1, TAGLN3, TBC1D8B, TBX10, TDRD7, TEF,
TEK, TEX29, TFF3, TMEM114, TMEM222, TMEM229A, TMEM265, TMEM59, TMPRSS13, TNNC1, TRAM1, TRIM44, TRIM7, TRNP1, TRPM4, TSLIG3C, TSPEAR, TUBGCP3, TUBGCP4, TUFT1, TXLNA, UBA3, UBXN10, UQCR11, UQCRB,
USP20, USP27X, USP43, USP44, USP51, VPS37D, VPS72, VWA1, VWA2, WAS, WDR49, WDR81, WDR83, XG, XK, ZBTB33, ZCWPW2, ZDHHC1, ZEB2, ZMAT2, ZMYND12, ZNF225, ZNF23, ZNF267, ZNF304,
ZNF354B, ZNF449, ZNF461, ZNF497, ZNF526, ZNF570, ZNF582, ZNF605, ZNF619, ZNF658, ZNF703, ZNF879, ZNF888
